# Regulation of protein stability in HEK293T

Organism: Homo sapiens
Source: BioGRID ORCS
Library: CRL2 BC box adaptor CRISPRn library (Elledge, 2018) (CRISPRn, knockout, Cas9)
Format: Pool, phenotype screen
Genes scored: 159
Analysis: MaGeCK
Hit criterion: Score.3 (FDR) < 0.01
Study: Koren I (2018), PMID 29779948

Authors screened for genes whose KO inhibits the degradation of a GFP-peptide fusion: CDK5R1 (R-end) to determine which adaptors are involved in degradation of which C-terminal motif

Hits (6):
- FEM1B (fem-1 homolog B): MaGeCK Score 5e-13
- RBX1 (ring-box 1): MaGeCK Score 5.85e-09
- CUL2 (cullin 2): MaGeCK Score 6.7e-09
- ELOC (elongin C): MaGeCK Score 1.23e-08
- UBE2M (ubiquitin conjugating enzyme E2 M): MaGeCK Score 1.34e-08
- UBE2Q1 (ubiquitin conjugating enzyme E2 Q1): MaGeCK Score 3.6e-07

Cells: HEK293T (Embryonic Kidney Cell Line)
Setup: Timecourse, 8 Days
Phenotype: protein/peptide accumulation
